Set: CPC010 PC3 24H-itavastatin ca-10.0
Species: Homo sapiens
Database: Enrichr library LINCS L1000 Chem Pert
Set type: genes differentially expressed after treatment with a drug or compound
Resource: https://clue.io/

Up-regulated or higher (22):
PTPRC, CDK10, MCM3, ALDH1L1, NPAS1, AAGAB, GNL3L, FOXC2, SRCAP, IDUA, APEH, TALDO1, MAN2B1, CD80, DUSP22, CFLAR, JPT2, SOS2, NEU2, PIN1P1, L1CAM, KDM4A

Down-regulated or lower (20):
- CMPK1 (cytidine/uridine monophosphate kinase 1)
- CPNE3 (copine 3)
- SLC35B1 (solute carrier family 35 member B1)
- ADSS2 (adenylosuccinate synthase 2)
- AP1M2 (adaptor related protein complex 1 subunit mu 2)
- GUCY1A2 (guanylate cyclase 1 soluble subunit alpha 2)
- ACSBG1 (acyl-CoA synthetase bubblegum family member 1)
- RUVBL1 (RuvB like AAA ATPase 1)
- ID2 (inhibitor of DNA binding 2)
- TIMM17B (translocase of inner mitochondrial membrane 17B)
- CDKN2D (cyclin dependent kinase inhibitor 2D)
- CLUL1 (clusterin like 1)
- CAT (catalase)
- LHCGR (luteinizing hormone/choriogonadotropin receptor)
- NUP133 (nucleoporin 133)
- AMIGO2 (adhesion molecule with Ig like domain 2)
- EED (embryonic ectoderm development)
- HMGCS1 (3-hydroxy-3-methylglutaryl-CoA synthase 1)
- LRRC41 (leucine rich repeat containing 41)
- AKT1 (AKT serine/threonine kinase 1)
